Perturbed factor: HMG20A (DataSet_03_442)
Species: Homo sapiens
Database: KnockTF
Method: differential expression after knockdown or knockout of a transcription factor or cofactor; direction is not given

Most changed genes, in the source's order (500):
RMRP, SLCO2B1, NTRK3, MIR186, RPA4, SLCO1B1, CAPN9, ESRP1, CDH15, SNORD7, SYNPO2L, MGC2889, SPATA18, BHLHA15, TRPV6, TLR9, LOC100129316, GRM1, TRO, OLR1, PRH2, PLCZ1, SLC22A14, IGSF11, CRHBP,
BMP5, RPPH1, SLC5A11, DLX2, NTRK1, MUC5B, TEX12, DRD2, SLC39A5, OMG, MEOX1, SETBP1, KIRREL2, CDC42EP5, KLHL23, RETNLB, FGG, FSTL4, SNORD63, OOEP, MYO1G, FAM86B2, ACTBL2, PDE6A, EXTL1,
LRRN2, PAMR1, RASGRP2, KRT79, SVOP, SHISA9, KRT33B, ARHGEF33, IGFBP5, CSF2RB, LY6G6C, IP6K3, CPA2, TEX15, LRRC26, FAM9B, FIBCD1, CFAP96, CADM1, KIF6, NAT2, RND2, IKZF3, P2RX6P, MAGEC3,
KISS1, BCAS1, MMP9, EID3, LOC646471, NR0B2, RBP5, SOAT2, DCT, FITM1, NPAS3, GOLGA6L10, NECAB2, MIR423, ZNF556, FRG2C, MUC13, ROPN1B, ATP13A4, GLRA3, CCDC152, MEGF10, CXCL14, C6orf15, FGD2,
PGC, LGSN, MBOAT4, PKHD1L1, TLE4, LINC02913, MAGEA10, PSG1, PTGER2, GRB14, TNF, NLRP10, TRPM2, MIRLET7D, CYP4X1, MDFI, MIR641, ADAMTSL4, GREM2, TPSG1, QPRT, PSG7, TGM4, KCTD16, MIR24-1,
PTPRQ, PSG6, KLKB1, NACAD, PALMD, MMRN2, FLI1, LYPD6B, COL11A1, SYN2, SPNS2, PRLR, SYT11, POTEE, SERPING1, CDC42SE2, GJB4, TMEM125, SV2A, CD1D, XCL1, RGS1, WNT3A, SPMIP5, LDHC,
LRRN4CL, KCNJ8, DNAI7, ABCD2, SNORA2B, EEF1DP3, MIR1282, NR2E3, C16orf86, DPEP2, SLC6A4, GNGT2, CACNA1G, CHST9, NCCRP1, SACK1E, SNORD88A, CIMIP5, PDE1A, SLC19A1, CP, SLC2A2, TLR10, C9, GFRA3,
SPATS1, TMEM200A, IYD, STEAP4, LRRN3, XAGE1B, P2RY10, TRIM9, PLCH2, CIB2, SYT8, FBXW10B, MMP24, CAPN8, SLCO4C1, PSG11, SGPP2, KIF25, DCAF8L1, BEX1, TRIM46, APOA1, DPEP1, BRD7P3, GPR78,
SCIN, NT5M, SNCG, COL24A1, HSPA7, ERP27, KRT19P2, HPD, SNORA31, BEGAIN, RUNDC3A, KCNN1, IGFL4, FAM110C, INSC, DACH1, MALL, SPOCK1, SNORA80B, TRPM8, TMEM130, MAGEB1, CFI, AQP1, IL24,
ADAM12, SLC2A5, OR2AG2, SLC17A7, IL34, CYP27C1, P2RX6, LBP, MUSK, COX6B2, HOOK1, NPPB, CFAP144, SPATA6, OLFM3, GSTM5, KCNN3, FCRL6, ITLN2, LAX1, GOLT1A, FCAMR, OR2T4, MAT1A, TLX1,
NKX1-2, TH, ALX4, CARD18, ANKK1, SLC26A10P, CCDC38, NR1H4, DIO2, HERC2P7, NRG4, PSTPIP1, LGALS9C, NOS2, DPRXP4, RASL10B, CD79B, GALR2, DNAH17, NOL4, FBXO15, MATK, MIR3940, RASAL3, TMEM59L,
FXYD1, FFAR1, KLK1, KLK14, FPR2, RFPL4A, MYT1L, MYCN, CIMIP6, RGPD1, TTN, SNORD51, IHH, ESPNL, VPREB3, COL6A4P2, MTNR1A, C7, GHR, PCDHAC1, EBF1, IL12B, RNF39, SNORA38, CRISP2,
NR2E1, AMZ1, PRR15, DDC, TRIM73, PON1, GRM8, SVOPL, FAM131B, SLEAR, AQP7, LAMC3, PPEF1, MAGEB6, SLC38A5, RAB40A, MAGEA3, B3GNT4, TBX15, MATN3, F2RL2, ARL6IP1, GARIN1A, TACSTD2, DNAAF8,
CTSE, SERF1A, PAX5, PEG10, SNORA55, ADAMTS8, GRIN2A, LRP2, SGSM1, GPM6A, PCDH9, SLC27A2, C20orf141, SPINK13, ELAPOR1, SLC1A3, SLC7A11, CFHR3, MMP10, SNORD124, XIRP1, CHRD, DLL1, SRPK3, DHRS2,
CES3, LYPD1, FLG, HMG20A, PGM5, CKMT1B, LRRC66, TNC, CST2, MUC12, VTN, RBP7, DCST1, MBL2, SLC16A9, ANKRD2, CNNM1, ACTN3, CCDC81, THY1, TP53AIP1, TPSB2, CLEC18A, DYNLRB2, ZBTB32,
LGALS4, KIR3DX1, APOD, PDGFRA, LINC02902, PURG, KCNK9, GNA14, ATP6V0D2, STON1, HSD17B1, SLC14A1, GLDN, VSTM1, CYP19A1, SULT1A2, SLC11A1, FGF18, C4orf46, PDE5A, CHKB, LRGUK, SNORD45C, FHIP2A, TAS2R31,
ADAM21, ACTC1, HOXB2, C2orf78, SNORD89, SALL4, RSPH1, IL2RB, GRAP2, RASL11B, HOPX, TDO2, PI16, DCAF4L2, TP63, CD22, LOXL4, FLJ37201, NR4A3, AKR7A3, PLP1, CLDN11, NAALADL2, CALB2, NDRG1,
GNG7, IRAG1, NCOA7, TMC8, CDH2, DYNLT4, UNC5B, RBM24, CAV2, F13A1, PHEX, TMEM52, TCN2, NRK, GRHL3, SYT9, GLS2, SUGT1P3, HCRT, RRH, DACT2, C1orf105, EDN2, ALPP, ARHGAP20,
GADD45G, GAB3, COL20A1, PCDHB14, ANO1, PSAPL1, GHRLOS, KCNT2, SLC23A3, SLFN12L, TMEM45A, TCN1, SMPX, SLC4A4, LOC646903, MPZL3, PCDHB5, TMEM65, SYNPO, KCNS1, KCNQ3, TNNC1, GPC2, PADI3, SEMA6A,
PSTPIP2, BEND6, CSF1R, HES5, RUNX3, LIN28A, TEKT2, RSPO1, TMEM61, AMY1A, GNAT2, CASQ2, SLAMF8, VSIG8, FCRLA, SELP, PRG4, USH2A, PGBD5, SNORA14B, LIPJ, BLNK, MIR3944, DRD4, TNNI2
